# CPC011 VCAP 24H-vorinostat-10.0

Organism: Homo sapiens
Source: Enrichr library LINCS L1000 Chem Pert
Set type: genes differentially expressed after treatment with a drug or compound
Resource: https://clue.io/

Up-regulated or higher (164):
HCG4B MAP3K4 CCT6A CA12 EGFR DPM2 PRKCQ PRDM1 ADAMTS7 CADM4 ATP6V0E1 CHD5 LAP3 FAS CALCRL TFDP1 BZW1 NOTCH1 TBC1D9 RASA1 NR2F6 LOXL2 STUM APMAP ESYT1
DLGAP4 DYRK1B ALAS1 DYNC1LI1 CPNE3 APIP ANP32A HS3ST1 C6orf62 DR1 CYP2A7 HNF4G DDX52 BMP1 GADD45A CCKAR THRA GDF10 CCNA2 ADCYAP1 ATP2B1 SYTL2 ARF3 PNLIPRP2 ANKRA2
APBB2 PAGR1 MEST RARB ABCA5 BFSP2 EIF2D CA5BP1 ADH5 PPP6R1 FBXO5 TMEM230 PTPRF CORO1A APOE KCNF1 SLC17A7 PMPCA LOC100508797 C1orf35 TCP10L3 BBIP1 ATRX ELP4 SPAG7
AKR1C2 GNAI3 HSPH1 ASIC2 RENBP COL1A1 DMTN ZNF329 TMEM97 DNAH6 PRY JAK3 FRS2 EPB41L1 GLE1 MELK NABP1 FAM168B EPHA3 CCKBR DHRS12 GTF2E2 PPP1R16B COL18A1 FAM174B
EPS8L1 CDV3 WASHC3 RFC5 HOXB8 EIF4ENIF1 CASQ2 ITGB3 FOXC2 ACAT2 ENPP1 MFF CTAGE11P CACNA1D GOLGA1 CDKN2A GHR PPIL2 EI24 DEXI RAB3GAP2 BMP15 CA4 LSM14A DPEP1
BAP1 NFIB ZNF586 RHOV CHMP6 FAM53C KCNMA1 CDC14B GOLGB1 C1QB CACNG5 DNMT3L GCFC2 ORC1 APBA1 ATP5MJ CFH ARHGAP28 DPM3 HLA-DRA EDEM2 CACNA1I NPAS2 ST3GAL6 KAT7
VWA7 C1QA AP1G2 PGM1 CTSS AKR7A2 CEP104 BCL7C DNASE1L3 LEPR KHDRBS3 LGALS4 TGFB3 OPRM1

Down-regulated or lower (142):
- NT5C (5', 3'-nucleotidase, cytosolic)
- B3GALT1 (beta-1,3-galactosyltransferase 1)
- DAXX (death domain associated protein)
- DCAF7 (DDB1 and CUL4 associated factor 7)
- CAD (carbamoyl-phosphate synthetase 2, aspartate transcarbamylase, and dihydroorotase)
- EML3 (EMAP like 3)
- KARS1 (lysyl-tRNA synthetase 1)
- GDI2 (GDP dissociation inhibitor 2)
- NUP93 (nucleoporin 93)
- LINC01565 (long independently transcribed non-coding RNA 1565)
- TRAPPC6A (trafficking protein particle complex subunit 6A)
- CDKN2D (cyclin dependent kinase inhibitor 2D)
- CES3 (carboxylesterase 3)
- PRR16 (proline rich 16)
- CAMK2G (calcium/calmodulin dependent protein kinase II gamma)
- HAX1 (HCLS1 associated protein X-1)
- CLTB (clathrin light chain B)
- EIF1 (eukaryotic translation initiation factor 1)
- BLCAP (BLCAP apoptosis inducing factor)
- ATP6V0C (ATPase H+ transporting V0 subunit c)
- DUSP4 (dual specificity phosphatase 4)
- ITIH4 (inter-alpha-trypsin inhibitor heavy chain 4)
- PCLAF (PCNA clamp associated factor)
- CALM1 (calmodulin 1)
- GAR1 (GAR1 ribonucleoprotein)
- RRP12 (ribosomal RNA processing 12 homolog)
- CLINT1 (clathrin interactor 1)
- AUP1 (AUP1 lipid droplet regulating VLDL assembly factor)
- ACSBG1 (acyl-CoA synthetase bubblegum family member 1)
- SMNDC1 (survival motor neuron domain containing 1)
- TRPV6 (transient receptor potential cation channel subfamily V member 6)
- EED (embryonic ectoderm development)
- APOBEC3G (apolipoprotein B mRNA editing enzyme catalytic subunit 3G)
- MOG (myelin oligodendrocyte glycoprotein)
- AKAP9 (A-kinase anchoring protein 9)
- EIF3G (eukaryotic translation initiation factor 3 subunit G)
- P2RY13 (purinergic receptor P2Y13)
- DUSP3 (dual specificity phosphatase 3)
- CCNH (cyclin H)
- MCUB (mitochondrial calcium uniporter dominant negative subunit beta)
- GID8 (GID complex subunit 8 homolog)
- DEGS1 (delta 4-desaturase, sphingolipid 1)
- IL1A (interleukin 1 alpha)
- CALY (calcyon neuron specific vesicular protein)
- PTPRK (protein tyrosine phosphatase receptor type K)
- STAT5B (signal transducer and activator of transcription 5B)
- COA1 (cytochrome c oxidase assembly factor 1)
- CBX4 (chromobox 4)
- BICD2 (BICD cargo adaptor 2)
- CDKN1A (cyclin dependent kinase inhibitor 1A)
- EAF2 (ELL associated factor 2)
- CD44 (CD44 molecule (IN blood group))
- CSNK1E (casein kinase 1 epsilon)
- BLK (BLK proto-oncogene, Src family tyrosine kinase)
- AK4 (adenylate kinase 4)
- KCNJ14 (potassium inwardly rectifying channel subfamily J member 14)
- ELK4 (ETS transcription factor ELK4)
- EDA (ectodysplasin A)
- YRDC (yrdC N6-threonylcarbamoyltransferase domain containing)
- DSP (desmoplakin)
- TUBB6 (tubulin beta 6 class V)
- LINC00652 (long independently transcribed non-coding RNA 652)
- DIAPH1 (diaphanous related formin 1)
- FGF18 (fibroblast growth factor 18)
- HMBS (hydroxymethylbilane synthase)
- BAMBI (BMP and activin membrane bound inhibitor)
- PSME2 (proteasome activator subunit 2)
- AKT1 (AKT serine/threonine kinase 1)
- CDC16 (cell division cycle 16)
- CD14 (CD14 molecule)
- DMAC2L (distal membrane arm assembly component 2 like)
- GZMB (granzyme B)
- AURKA (aurora kinase A)
- NR2E3 (nuclear receptor subfamily 2 group E member 3)
- G6PC2 (glucose-6-phosphatase catalytic subunit 2)
- CALML3 (calmodulin like 3)
- FHL1 (four and a half LIM domains 1)
- ANXA2P3 (annexin A2 pseudogene 3)
- ADAMTS6 (ADAM metallopeptidase with thrombospondin type 1 motif 6)
- ASGR1 (asialoglycoprotein receptor 1)
- LSR (lipolysis stimulated lipoprotein receptor)
- OXCT1 (3-oxoacid CoA-transferase 1)
- MYL9 (myosin light chain 9)
- ZC2HC1C (zinc finger C2HC-type containing 1C)
- UBE2L6 (ubiquitin conjugating enzyme E2 L6)
- CD84 (CD84 molecule)
- CDC42 (cell division cycle 42)
- ASMT (acetylserotonin O-methyltransferase)
- IER3IP1 (immediate early response 3 interacting protein 1)
- P3H2 (prolyl 3-hydroxylase 2)
- FBXO11 (F-box protein 11)
- CD24 (CD24 molecule)
- MFNG (MFNG O-fucosylpeptide 3-beta-N-acetylglucosaminyltransferase)
- SLC25A46 (solute carrier family 25 member 46)
- CNOT6 (CCR4-NOT transcription complex subunit 6)
- ATP2A3 (ATPase sarcoplasmic/endoplasmic reticulum Ca2+ transporting 3)
- TRIB1 (tribbles pseudokinase 1)
- KCNJ13 (potassium inwardly rectifying channel subfamily J member 13)
- ULK2 (unc-51 like autophagy activating kinase 2)
- C2CD2 (C2 calcium dependent domain containing 2)
- POU2F2 (POU class 2 homeobox 2)
- NAV2 (neuron navigator 2)
- FXR2 (FMR1 autosomal homolog 2)
- BAD (BCL2 associated agonist of cell death)
- ASAP2 (ArfGAP with SH3 domain, ankyrin repeat and PH domain 2)
- NUP210 (nucleoporin 210)
- CACNG2 (calcium voltage-gated channel auxiliary subunit gamma 2)
- CPSF7 (cleavage and polyadenylation specific factor 7)
- NRCAM (neuronal cell adhesion molecule)
- ACSL5 (acyl-CoA synthetase long chain family member 5)
- GPR161 (G protein-coupled receptor 161)
- ATP8B2 (ATPase phospholipid transporting 8B2)
- MNAT1 (MNAT1 component of CDK activating kinase)
- CGA (glycoprotein hormones, alpha polypeptide)
- UBE3B (ubiquitin protein ligase E3B)
- ACVR1 (activin A receptor type 1)
- CENPA (centromere protein A)
- IL22RA1 (interleukin 22 receptor subunit alpha 1)
- SRC (SRC proto-oncogene, non-receptor tyrosine kinase)
- TATDN2 (TatD DNase domain containing 2)
- GLOD4 (glyoxalase domain containing 4)
- ACTR5 (actin related protein 5)
- SLF2 (SMC5/6 complex localization factor 2)
- CYP1A1 (cytochrome P450 family 1 subfamily A member 1)
- CRIPT (CXXC repeat containing interactor of PDZ3 domain)
- EFCAB14 (EF-hand calcium binding domain 14)
- CDC42EP2 (CDC42 effector protein 2)
- CYP2C9 (cytochrome P450 family 2 subfamily C member 9)
- NRP1 (neuropilin 1)
- ZMYM2 (zinc finger MYM-type containing 2)
- AASDHPPT (aminoadipate-semialdehyde dehydrogenase-phosphopantetheinyl transferase)
- ADGRE5 (adhesion G protein-coupled receptor E5)
- TG (thyroglobulin)
- SHB (SH2 domain containing adaptor protein B)
- NUP133 (nucleoporin 133)
- CSNK1A1 (casein kinase 1 alpha 1)
- RFX5 (regulatory factor X5)
- TIMM17B (translocase of inner mitochondrial membrane 17B)
- AMD1 (adenosylmethionine decarboxylase 1)
- MAGI1 (membrane associated guanylate kinase, WW and PDZ domain containing 1)
- CROCC (ciliary rootlet coiled-coil, rootletin)
- ACTB (actin beta)
